Organism: Homo sapiens
Source: ChEA3 benchmark signatures
Content: genes that go down after a single transcription factor is knocked out, knocked down or overexpressed (GEO study)

Genes (442):
MTPN, STC2, UBR4, CD81, RPL9, MGST1, PGK1, GAPDH, PDK4, CEBPB, SERPINE1, RPS15, RPLP0, RPL30, RPS15A, SRXN1, TXNRD1, KDELR2, WLS, RPL18A, EIF1, ALKBH5, RPL8, NAP1L1, AGRN,
MYO1E, FLNC, ACSL4, PKM, HUWE1, GALNT2, ATP2B1, SHISA5, RPS11, RPS3, TMEM158, SRPRA, SLC25A3, RPL36, ITGA5, RPS17, PFN1, RPS8, ARF1, CANX, EIF4A2, RPL27, COL8A1, CHI3L1, PLXNB2,
NCKAP1, CITED2, SERINC2, IGFBP6, HSPG2, ACTN4, RPS25, ADAM15, SLC1A5, ABL1, HMGA1, RPS9, ITPRID2, QSOX1, RPS7, FADS3, CD9, PABPC1, LZTS2, SLC25A6, PFKL, RRBP1, VCP, UNC13A, AMFR,
BHLHE40, CSDE1, ABI3BP, RPS24, A2M, PPP1R18, TRIB3, RPS27A, PSMD3, RASD1, RPS4Y1, RPS14, CD55, SEZ6L2, ALCAM, ACTB, CD63, PSMD8, PIM3, PLEC, MYL9, RPS13, GREM1, RPS23, LAPTM4A,
VEGFA, RTN4, CRLF1, HSP90B1, YBX1, TPBG, GDF15, EIF4A1, HSPB8, ULK1, RPL26, NPC1, RPL35A, S100A6, XPO7, PTGS2, RACK1, NACA, FLNA, THBS2, JUND, MAP1B, ARF4, BCL6, RPL17,
PLD3, H6PD, HDLBP, COPA, GNG11, PCSK1, NAMPT, PLBD2, ITGA7, HSPA1A, P4HB, UPP1, TUBA1C, SEC61A1, CAVIN1, MSN, COL7A1, GRN, HSPB6, IARS1, RPL23, FGF7, RPS10, SF3B2, PCBP2,
CAPN2, TIMP1, CALR, CDKN1A, PIEZO1, MT-ND1, TPM1, SLC2A1, BMP2, INHBA, GBE1, FKBP8, ACADVL, RSL24D1, RPL38, RPL28, LMAN1, SAMD4B, LDHA, VDAC1, UCHL1, PRKAR1A, FKBP1A, GANAB, MYO9B,
LGALS1, SMPD1, TAGLN2, RPL23A, SFRP1, IGSF8, FAM20C, TNFAIP2, PINK1, TPI1, MFSD12, TUBB2A, EEF1A1, ANXA2, AHNAK, WBP2, RPL15, RPL4, HLA-C, TPT1, S100A9, NPM1, IGFBP2, SZRD1, CLMP,
CHPF, CKAP4, NOMO1, CTSA, TUBA1B, PTMA, HSPA8, PEA15, TFPI2, PTGS1, SIRPA, CD151, CD44, RPL7A, MT-CO2, STC1, HSPA1B, SLC16A3, RPL37, NFIC, GSTP1, XPOT, FTH1, HSPA5, SH2B3,
HSP90AA1, LIF, SARAF, TMEM259, PTGES, THY1, DDR1, CEMIP, IQGAP1, ARPC2, RPLP2, ATP2A2, UBC, CHCHD2, DSP, MYH9, ENO1, PPIB, JUNB, EEF1G, COL6A3, LAMC1, RPSA, RPS27, RPL39,
OAZ1, TGFB1, TTYH3, MEF2D, MYADM, RPLP1, MTRNR2L8, HSP90AB1, EEF1D, IGF2R, ITPR3, MT-ND4, CTNNA1, NR4A2, MAP4, ANKRD11, BCAP31, RPL37A, RPL7, EIF5A, NOTCH3, UBA52, ATF4, RPS6, NCOR2,
AKR1C2, HSPH1, HSPA9, BSG, SDC4, VIM, NPDC1, RPL41, MFGE8, RPL19, CSNK2A2, MT2A, APP, RPS28, SNX3, MTRNR2L12, ACTG1, RHOC, METAP1, WNK1, RPL13A, KLF9, NR4A1, COL4A2, EEF2,
FAM168B, DYNC1H1, CLTC, RHOB, NT5E, RPS4X, HYOU1, PABPC4, IER3, PKD1, MTRNR2L6, NPLOC4, SND1, RPL6, EIF4G1, IFI6, NACC1, GABARAPL1, TNFRSF12A, YWHAQ, CD59, IGFBP3, TAGLN, RPL34, FURIN,
LAMP1, ANXA5, RPL5, GNAS, AREG, NIBAN2, RPS3A, FNDC3A, RPL36AL, BST2, COL12A1, AP3D1, CDH13, GPX3, SLC2A13, LTBP1, PLEKHM2, SUN2, IDS, EEF1B2, FLII, RPL3, INTS1, APLP2, SSH1,
ATP1A1, INF2, WDR1, MAN2B1, NME2, HSPD1, RPL12, MMP10, RPS16, CDCP1, ITPRIP, RPS5, USP22, NOMO2, CDC42BPB, G0S2, PSMD2, PLOD3, ALDOA, MMP1, TPM4, HOOK1, GPC1, MT-CO1, AARS1,
ANXA1, FN1, TLN1, CLIC4, MPRIP, GPNMB, IGFBP7, RPN1, AP2M1, CFL1, RPL31, RPL32, RPL18, PLAUR, RPL14, RPS2, STIP1, SEC16A, RHOA, PHLDA1, ATP6V0B, FSTL3, RPS19, SBF1, TBX2,
RPS20, MCL1, EFEMP2, CLIP2, SHC1, GARS1, COL6A2, SNX9, SLC22A5, AP2A1, TNPO1, RPL27A, HM13, TMSB4X, RPL11, RPL21, RCN3, JAK1, IL33, SLC44A1, PDIA6, MKNK2, PDIA3, RPS18, NFE2L1,
PPP2R1A, EIF4B, EGR1, HSD11B1, RPL35, EHD2, GOLGA3, MTRNR2L1, IGFBP4, HNRNPA1, RPL29, TRAM1, TM4SF1, CRTAP, UNC5B, IGFBP5, TPM2

Experiment: ARX SIRNA BCD HUMAN GSE73433 RNASEQ DOWN
